Gene list: SYCP3
Species: Homo sapiens
Database: Harmonizome dataset CM4AI KOLF21J CRISPRi Gene Perturbation Atlas
Description: synaptonemal complex protein 3. This gene encodes an essential structural component of the synaptonemal complex. This complex is involved in synapsis, recombination and segregation of meiotic chromosomes. Mutations in this gene are associated with azoospermia in males and susceptibility to pregnancy loss in females. Alternate splicing results in multiple transcript variants that encode the same protein. [provided by RefSeq, May 2010] (NCBI Entrez Gene Database, 50511)
Set type: gene perturbation
Association: gene-gene perturbation associations by differential expression of gene A following perturbation of gene B
Measurement: gene expression by RNA-seq

Increased expression (243):
CD6, SLC35G5, MILR1, HORMAD1, TCHH, DDN, IQCJ, SLC25A41, TKTL1, LRRC53, PRELP, NIPSNAP3B, SLC26A9, CD93, NYAP2, CSRP3, FGF21, DNAJC5G, CARD18, UCN, SCG2, MAGEB10, DAPP1, GFAP, OLIG2,
MAGED4, OC90, SHE, COL15A1, KRT78, IL2RG, TNFSF9, TDO2, PNLDC1, OCSTAMP, CRIP1, MROH6, MYCT1, C11orf87, TDRD9, OR1L8, OR2AJ1, SPNS2, RGPD3, KHDC3L, KCNE2, TP53INP2, ELF5, CSNK2A2IP, SLC1A7,
TFF2, BDKRB2, FCMR, OR51M1, GCSAM, ARMCX5-GPRASP2, FAM228A, OR7D2, PDC, DUSP9, CLDN14, PEAK3, CFAP107, MEIOSIN, NFILZ, GARIN1A, RTL5, GK3, NFIX, RAG1, KL, ASIC3, CCR9, SAXO3, MTNR1A,
NKX2-5, FOXD1, LOC390937, WEE2, MS4A6E, NDRG1, XPNPEP2, CRLF2, EDAR, AMBP, PIWIL1, RASAL3, PDE1B, SCRT1, ANXA10, SCN10A, C3orf80, CLIP4, VSX2, GPR75, EPHB3, NUTM2A, ADORA3, AQP6, CXCR4,
JSRP1, CDH19, CLEC4C, ALDH3B2, EMP1, HCRT, SUPT20HL1, NUTM2F, ALOX15B, AGR2, ZMYND10, PCDHGA3, PAG1, PHOSPHO1, ABCG8, ODF1, OR2F1, TEKT2, LYPD5, SLC25A34, SERPINB3, KCNA5, LMX1B, DRC7, GOLGA8S,
GALNTL5, IFI35, PSG9, COL17A1, PCDH19, PPP1R14D, LRRK2, C8orf89, ZC3H11D, OCM, PRH2, SLC36A3, FGF7, PRAP1, TRPM5, IGFL4, APOL3, WFDC10A, CLCA2, FXYD3, CLEC2A, RNF224, NKPD1, FGF18, MMP10,
SLC7A4, TGM6, ZNF648, FUT6, TAS2R43, HHIPL2, CMPK2, PGP, MXRA5, C7orf78, BAIAP3, KLB, NIF3L1, HDAC8, LRRC69, ESPL1, C21orf91, ZNF324, BCAT1, SMIM15, MFAP3L, ANO4, SEC22C, SUCLA2, SLC1A2,
APBB1IP, AKR7L, ARL5C, MAPK9, PSPC1, OGFR, DGKE, ARSJ, IKBKE, ZBTB40, DCAF7, SLC4A9, SRGAP3, PLA2G7, THSD8, TPK1, C1QL2, DZANK1, ALKBH6, GTF2A1, DZIP3, FBXL2, MRPL36, ACOX2, TMEM171,
LYG1, FBXW11, SNRPE, RPS25, PER1, IFI27L1, PSMB1, CRYGD, SSBP4, TMEM276, C8orf34, RPA1, MRPL21, POLR2E, TRMT1L, ZNF518B, SMDT1, CDK10, SNX25, RASGEF1C, ATL1, NAP1L3, STYK1, SUPV3L1, PEBP1,
NUP42, ISOC2, PTGES, LIMCH1, RPL10, RAD54L2, FURIN, CFAP46, UXT, EML4, RSF1, NME3, NUF2, ANKFY1, UBB, CCDC93, CHD2, BTBD10

Decreased expression (120):
LONRF2, SOX6, SERHL2, GNGT1, SYBU, ZNF471, SMN1, TMEM150B, PIH1D2, PXDC1, SLC5A8, TIMD4, TNFRSF6B, WNT3A, CACNA2D4, CLIC5, TRPM2, LBHD1, NLRP6, SSTR1, LMNTD1, UPK1A, LIF, ATOH7, CCNA1,
NAT2, CHCT1, SLC25A45, SPACDR, CD300A, LY96, SLC10A6, PPP1R14C, SERPINE1, SKOR1, IGF1, MINAR2, DND1, ZC2HC1A, MRAS, FMO5, KRABD3, TMEM161A, SLC41A2, EHD3, SUSD6, LMO2, CCDC184, ZBTB18, DHX9,
LIN54, LAMP1, TAS2R20, HIRIP3, MEX3A, ACHE, SLC26A3, GRPEL2, SCUBE2, NR1I2, ZNF723, DPEP3, FARSB, DKKL1, GRIP2, USP31, ZDHHC5, INTS7, CFAP70, DHRS12, FSD2, HMGCS1, PROX1, PP2D1, ULK1,
TICAM2, MASP2, BTN3A3, IKZF3, SERPINI2, NTRK3, SHROOM1, WDR88, SPTB, SOX3, TSHZ2, ZSCAN2, ULBP3, BTNL9, ARMC5, GRIN3A, CCDC158, CHRNA6, PGF, RUNDC3B, TNK1, MCRIP1, ANXA1, ABI3BP, NR1D1,
ZIC1, ACOT11, ARHGEF12, ARAF, TMEM263, RALGAPA1, C17orf100, UBN1, MYBPC2, LZTS3, DHX8, NKD2, CEP126, PTPRO, MARS1, SMPD4, ZNF563, METTL2A, ITIH5, NDUFB9
